# Seq Tes L1Rp-Expressing Hek293T GSE113960 1

Organism: Homo sapiens
Source: Enrichr library RNAseq Automatic GEO Signatures Human
Set type: genes differentially expressed between conditions of a GEO RNA-seq study

Up-regulated or higher (250):
KAT2B, PLCL1, RASEF, MSX2, OPRD1, FRG2, DPYSL3, ACTG1P20, MAP1A, CCN2, CEMIP2, TMEM184C, FOSL2, FOS, SUSD1, CDKN2B, KLHL3, ETV1, GRHL3, VGF, LAMB3, CSF1, CYP1B1, UNC5B, GDNF,
HSP90B2P, AP000304.12, SSBP2, HSD3BP5, CXCR2, FRMPD2, OPHN1, ZNF503, BASP1, ZFYVE1, ARC, BNC1, ENTPD7, KLF5, TNFAIP3, MTTP, RCBTB2, RPAP2, CPEB4, SEC14L1P1, BMPER, EMILIN2, PTCHD4, IPCEF1, ANKRD1,
ABCA1, ZNF850, WASHC2A, GPR50, CDC50A, TOR1AIP1, IFIT3, OLFM1, IP6K3, LRRC4, ZNF180, ASS1P2, BCAS3, CLCA2, BAAT, INA, ACTA2, GATA2, ABCA12, RPL7P51, MDM2, IFNA22P, CSPG4, CYP4F3, TBC1D8B,
MEP1A, CD24, EFNB2, EDA2R, NEDD4, FBN1, ARFGEF2, COL17A1, FDPSP1, MYPN, RP11-241F15.1, CLCN4, SCML2, NKX3-1, PLA2G4C, RGL1, GABRQ, SOD2, ORC4, TP53INP1, DNAI3, SYNE1, SNX19, CFTR, ABCA11P,
HNRNPCP1, PLK2, GDF15, STX3, LRRK2, DYNC1I1, ZDHHC7, ME3, DNAJC3, PGM5P2, CABYR, RFPL4A, AGGF1P2, ETV5, ACER2, SMAD7, RP11-393M18.5, TMPRSS11F, TSPAN11, SACK1G, CEP85L, SPINK9, TNFRSF10B, KDR, DGKK,
ATP9B, TTLL7, TRIM5, PTGS2, TBX3, FTH1P16, SGK1, PCDH10, PARVA, DUSP5, ID3, SHCBP1, ASTN2, ZNF317, RASGEF1B, FSIP2, PIP4K2C, ZNF713, DNAJC6, CKAP2L, TNFRSF10D, RP11-467J12.4, ZFP91-CNTF, SIGLEC14, DUSP6,
GTF2IRD2B, CCDC178, RAI2, FCAMR, TEX14, ZNF28, DCAF4L1, RP11-1134I14.2, CHMP4BP1, SEZ6L2, MYH15, YWHABP2, CDKN1A, STK38, SPATA18, EPC2, RP11-456P18.2, PRDM8, ZSWIM6, LMCD1, SAXO2, ZNF790, MAB21L3, ZNF329, MMP2,
TMEM132E, TMEFF2, GPR87, SYTL2, INPP5D, PCDH17, BP-21264C1.1, FRG1HP, SORBS1, TNC, DCT, CASS4, RTL9, COL6A5, ARNT2, ZCCHC12, ANOS1, KRT18P27, KIAA1328, KLF4, MMP13, GAL3ST4, GADD45B, ZNF354C, RELB,
SLFN5, FER1L6, AKR1B10, CCDC63, ITGAM, TNFRSF9, KLHDC7A, MR1, LOXL4, TFEC, ZNF107, VASN, HRH1, ID1, STK17A, RAPGEF2, CNR1, TENT5C, BLOC1S6, RP11-611O2.3, ZNF776, TMEM179, EGF, RINL, ENC1,
PRUNE2, SPRY4, ANK1, ARL4C, SCG2, ZNF417, GABBR2, CTTNBP2NL, SAMD9, BLNK, ZEB2, UPF1, TUBB3, ZNF615, ZNF530, LIF, PRDM1, DRD5P2, SSU72L5, RP11-616K22.1, SGIP1, CCN3, ARL14, PPL, CREBRF

Down-regulated or lower (250):
A1BG, ACY1, ADA, ADAM11, ADAM15, ADAP1, ANKRD9, ANTKMT, APEH, APRT, ARHGAP8, ASAP3, ASNS, ASNSP1, ASS1, ATP2A1, B4GALNT4, B9D1, C19orf81, C2orf72, C3orf80, CA2, CAMK1, CAMKV, CBS,
CCDC61, CCDC71, CCDC74A, CCDC74B, CDK10, CENPM, CERCAM, CFD, CHAC1, CHRD, CHURC1-FNTB, CKMT1A, CKMT1B, CNPY1, COA1, COMTD1, CSPG5, CTD-2369P2.12, CTH, DDIT4, DHPS, DPH6, DPM3, DUX4L25, DYNC2I2,
EGFL7, EIF4EBP1, EML3, EPHA6, ERCC1, FAH, FAHD2CP, FAM86B1, FBXW9, FCSK, FGF21, FGFR4, FLT4, FSD1, FUOM, FZD2, GALE, GALK1, GALNT6, GDPD1, GLI1, GUSB, GYPC, H1-2, H1-3,
H1-4, H2AC12, H2AC13, H2AC15, H2AC16, H2AC17, H2AC20, H2AC21, H2AC4, H2AC7, H2BC11, H2BC12, H2BC12L, H2BC13, H2BC15, H2BC18, H2BC21, H2BC5, H2BC7, H3C10, H3C12, H3C13, H3C14, H3C15, H3C2,
H4C11, H4C2, H4C4, HAGHL, HBQ1, HDAC6, HES4, HFM1, HIBADH, HMG20B, HMGA2, HSD17B8, IGFBP2, IMMP2L, INHBE, INO80B, INSIG1, IRAK1BP1, KAZALD1, KCTD15, KHK, KIF17, KIFC2, KLHL17, KLRG2,
KYAT1, LDLR, LONP1, LPCAT4, LRATD2, LRRC20, LRRC45, LRRC69, LUC7L3, MACROD1, MAN2C1, MAP2K6, MAPK15, MATK, MCEE, MDP1, METRN, MIF4GD, MPLKIP, MPND, MRC2, MRPL12, MUTYH, MYB, MYC,
MYOM2, NLE1, NME3, NRTN, NSUN5P1, NT5C, NT5M, NTHL1, NUDT2, NUPR2, OGDHL, OVOS2P, P3H3, PACSIN3, PALD1, PAQR5, PCED1A, PCK2, PDE9A, PEX6, PGGHG, PHGDH, PITPNC1, PKN3, PORCN,
PPM1J, PPOX, PPP1R14A, PRSS30P, PSG4, PTPN18, PYCR1, QARS, QPCTL, RAC3, RCN3, RCOR2, RHPN1, RIMS3, RP1-34B20.21, RP11-113I24.1, RP11-187C18.3, RP11-195F19.5, RP11-345J4.5, RPL10, RPL9P8, RPS29, RPS6KB2, RPS6KL1, RRAS,
RSAD1, RTKN, SCLY, SCRN2, SERPINF1, SGSM2, SH2D5, SH3GLB2, SHMT2, SINHCAFP3, SLC1A1, SLC33A2, SLC37A4, SLC43A1, SLC6A9, SMIM10L2A, SMIM8, SNTA1, SQLE, ST6GALNAC6, STC2, SYNGR3, TAFAZZIN, TBXAS1, THEM6,
TKT, TMC6, TMCO6, TMEM161A, TMEM231, TMEM256, TMEM266, TMEM42, TMTC4, TRIM65, TRIM7, TRPM4, TSPAN2, TSPAN4, TSPAN7, TSPO, UPF3B, UQCC3, URAHP, VEGFA, VPS16, XYLT2, ZNF133, ZNF815P, ZRANB3

Study: GSE113960
